Set: GPR83 knockdown 96h HT29
Species: Homo sapiens
Database: Enrichr library L1000 Kinase and GPCR Perturbations
Set type: genes differentially expressed after knockdown, knockout, mutation or overexpression of the named gene
Resource: https://clue.io/

Up-regulated or higher (300):
PAH, TOP3A, GABRB2, TBC1D31, PFKFB4, MMP9, PDK2, TUBB1, H1-5, PPP4C, ZNF224, TMEM254, ATOH1, POLR2J, SLC25A28, FBLN2, FAM174C, BICDL1, ZNF480, PTCH2, DOCK5, TECTA, PDE6G, BNIP1, H2AC17,
C19orf73, GM2A, GTPBP1, LARP1, PMVK, HOXC11, MAGEA11, LILRB5, KCNMB4, ZNRD2, RPS12, ABHD8, H3C7, EEF2KMT, MYCNOS, NUP133, RPL13, PYHIN1, SMIM2, PFKFB1, SLC25A4, OGFR, STRN, ZNF287, BMP8B,
CKLF, CDK5RAP1, DUS4L, MAP3K19, LTB4R, SPN, CTIF, NFATC3, PARP16, NAA50, ZNF324B, PUS3, MCTS1, LAS1L, CHAD, SLC25A5, CRYGB, GAST, UBA1, TBX19, ERC1, WARS1, ABCA4, HNRNPAB, ASH1L,
CPLANE2, ADGRL1, THOC1, GSTM4, ZKSCAN4, CACTIN, ELK1, TAF4B, EPB41L4B, CNTFR, CD44, KMT5A, IL5, HEMK1, UCHL3, IFNA21, DOCK3, FASLG, CDK16, ZKSCAN5, PANK4, KLF5, KRTAP5-8, ADGRL3, ATP12A,
CACNG5, MRPL18, PI4KB, GAR1, H1-3, HTN1, ASCC2, ATP5F1D, ECSIT, IQSEC3, UTP14A, NDUFB4, POGLUT1, SLC5A12, COL7A1, PRKAR2B, STX10, CCT8, SPRED2, PRKAA2, ALG13, CCHCR1, XRCC4, DBNDD1, STAM2,
RBFA, ZNF835, PLXND1, CAMK2G, NDUFB6, TXLNG, PDAP1, LCOR, MAP1A, OR7C1, H2AC25, UNC5C, YIF1B, RAB27A, EIF2B5, MPI, ITGAX, RUSF1, OAS1, GABRR2, NOP56, SNTB2, TNFRSF9, OGDH, WTAP,
CDKL1, MMS19, C1orf35, HTN3, ABCA2, ALPI, MUTYH, RECQL5, ERCC8, FAM162A, HCLS1, KLF12, CAPN11, TRAPPC6A, FRK, TMEM47, MAZ, NOP16, NPC1L1, BRAF, POLI, LOC257152, TRPM2, H2BC15, HTR5A,
PCYT1A, EIF3M, HLA-DRB6, EIF2D, BCL7C, PHF24, C1orf50, GON4L, TMEM176B, FGF12, PRY, SMG6, SELP, PF4, FARP2, COX10, KSR1, H2AC13, CLEC4E, BEGAIN, SFTPA2, DRP2, NSD1, KCTD3, EIF3E,
MTMR10, ACADSB, MTERF1, PLEKHJ1, SFT2D2, PHIP, CEP250, FXYD7, HUWE1, ERCC1, GP6, AOAH, SPCS3, AKAP3, DVL3, DDIT4, NENF, HOMER2, CNGB3, POLR3B, PRKN, ARL14, STAT6, WWOX, ZNF518A,
TAS2R14, RNASE4, LONP1, PEX6, SMAD5-AS1, FAM204A, AIMP2, HLA-DOB, TMEM63A, CA8, KCNQ3, GEMIN8, TMEM186, LNPEP, RPLP0, RBM34, LY6E, SAA3P, FGGY, PAPPA2, LHX6, NECTIN1, PBX2, NUDT13, SNX10,
JAK2, TYW2, TLL2, PRUNE1, PLPP2, ALDH1L1, ARHGDIG, DIAPH3, STAP2, VPS8, ZMAT5, TP63, SEPHS2, KHNYN, NLRP1, RPA4, POPDC2, FAM120A, GATB, ANKFY1, SLC7A10, GSE1, CLMN, IKBKB, STK3,
CACNA1D, DLGAP1, MED25, DOC2A, TFAP4, ZNF234, GNG12, GCM1, PRODH, ABR, CCDC81, MED7, PSAP, WDR25, DESI1, BCORL1, CLK2, OR7E24, ZNF155, GTF3C5, H1-0, SIRT6, TRMU, VWF, UBFD1

Down-regulated or lower (300):
FRS3, RPL19, ADRB1, VWA7, HOXD12, CACNB4, DIO1, TNP2, ETV2, RGL2, CLP1, NCOA3, GDAP1L1, PPP2R2D, NACA4P, RGSL1, STK4, RPL7A, PTPRS, H1-6, ADRA1A, KCNV2, LMBR1L, POU2F2, CEBPB,
ZNF484, IQCH, COPS7B, GMEB1, ANKRD36BP2, TTPA, TNIP2, DZANK1, EPHA3, PPP3CB, THSD4, ACTG1, KRT19P2, RPL27, ABCG4, ANKRD2, FNDC8, STAT2, ENTPD2, SLITRK2, ADAM3A, SAFB2, RCAN3, RCOR3, IFNA2,
IDUA, MCF2, PLAGL2, TSSK2, PLSCR3, FOXL1, TXNDC9, ADAMTS7, LPCAT3, ATAT1, ACADL, H2AC6, DND1, TTC31, BMP5, TPST1, SUN1, NKAIN1, CYTH3, ABCF1, CYTL1, INHBB, TSSK1B, OSBP, BAG4,
MXD3, UTF1, GSC2, SLC35F2, ZNF3, MTMR12, SHH, FLJ20712, EFCAB6, CDADC1, DBN1, KMT2D, PTPN21, CYRIA, CLBA1, MTHFR, TIA1, NOP14-AS1, ADAM20, MYD88, RIF1, H3-4, CHN2, PTPN9, TGFB2,
CEP43, MBOAT7, TBR1, MGMT, DNMT3L, LUZP1, NIPAL3, INPP5J, MBL1P, ACTL7B, HOXB3, ASIC4, GRIN2C, KIFC3, BMP4, MLLT10, ATP2C1, TARDBP, UBE2E1, OR3A2, CLEC16A, HNRNPA3, GDNF, YIPF6, BCCIP,
CDC14A, AGAP2, TP53AIP1, CD4, COBLL1, SCN7A, UTRN, EWSR1, NLGN3, SLC12A4, TEX13A, SLC26A1, DCUN1D4, MED28, IL22, FLJ21369, LMX1B, IGHG1, ABCD4, SIX5, ODF1, MRPS16, KLHL4, APC2, ABCC10,
GALNT1, AAMDC, CRYGC, SPATS2, OR7A17, SOCS6, NR2C1, RGS7, INTS14, NSD2, AK1, CPSF1, HDGFL3, TNFRSF10D, LOC100130741, RABL6, TMEM41B, PIK3C2A, GPR37L1, TADA3, HTR7P1, TOR4A, COL6A2, SOX14, TMEM14A,
TCEAL4, LOC100288594, FOXP3, RUNDC3A, SNU13, FOXD3, CDC20, HOXA3, FGF8, IL2, H2BC14, PPFIA2, FAM168A, CEP135, KCNJ6, ZCCHC4, KIDINS220, P2RY1, RFPL2, NSUN5P2, COL13A1, PPIP5K1, IFT52, SLC67A2, REV1,
BNIP2, THAP12, GNPDA1, FAM193A, CNTLN, GLP2R, SPTLC3, GFRA2, HMGA2, RAB6A, CYB5B, UBE2W, LRRC20, SGK2, PCDHGA9, FAM13C, DSC3, SREK1, HEXA-AS1, STMN1, HNF4A, SPATA31C2, LPAL2, SLURP1, REEP5,
PAPOLG, ZBTB7A, GIPR, NDFIP1, CLCN4, KLK2, FBXO24, PYGO1, TAF11, ERC2, IGKV1D-8, GALR2, TSBP1, DRD2, DLGAP2, EGOT, KNG1, CCDC68, TGFBR1, ATP5F1C, TIPARP, DYNC1LI2, TUBGCP4, NEU2, PCDHA10,
LYL1, SPIN1, SPPL2B, LRP5, IBSP, CCDC86, IL17A, SLC12A9, NACA2, EP300, IRF4, ZNF667, IFNA6, RRN3, COG2, MAP2K4, LBH, LHB, ERICH1, SPRY4, E2F8, MMP16, HMGN5, LRRC49, FRMD8,
ACSM1, MMRN1, RTEL1, FKRP, SS18, RNF32, PHTF1, SMCHD1, LIMK1, KRR1, SLC35D1, TMEM121, TTLL3, HOOK1, BRF1, UBQLN3, TTBK2, VARS1, HYAL3, NPHP1, SUZ12, PAOX, LSM14A, CHST8, SLC75A1
